LJP005 BT20 24H-geldanamycin-0.12
Homo sapiens, Enrichr library LINCS L1000 Chem Pert

Set type: genes differentially expressed after treatment with a drug or compound
Resource: https://clue.io/

Up-regulated or higher (57):
- AFF1 (ALF transcription elongation factor 1)
- ANO10 (anoctamin 10)
- APOD (apolipoprotein D)
- APPBP2 (amyloid beta precursor protein binding protein 2)
- AURKA (aurora kinase A)
- BAG3 (BAG cochaperone 3)
- BASP1 (brain abundant membrane attached signal protein 1)
- BIRC3 (baculoviral IAP repeat containing 3)
- C1orf54 (chromosome 1 open reading frame 54)
- CCL20 (C-C motif chemokine ligand 20)
- CD93 (CD93 molecule)
- COL15A1 (collagen type XV alpha 1 chain)
- CPE (carboxypeptidase E)
- CXCL8 (C-X-C motif chemokine ligand 8)
- DAB2 (DAB adaptor protein 2)
- DHX40 (DEAH-box helicase 40)
- ELOVL2 (ELOVL fatty acid elongase 2)
- ENPP2 (ectonucleotide pyrophosphatase/phosphodiesterase 2)
- FABP6 (fatty acid binding protein 6)
- FYN (FYN proto-oncogene, Src family tyrosine kinase)
- GDF15 (growth differentiation factor 15)
- GLUL (glutamate-ammonia ligase)
- HSPA1A (heat shock protein family A (Hsp70) member 1A)
- HSPA8 (heat shock protein family A (Hsp70) member 8)
- HSPH1 (heat shock protein family H (Hsp110) member 1)
- ITM2C (integral membrane protein 2C)
- JMJD6 (jumonji domain containing 6, arginine demethylase and lysine hydroxylase)
- KIAA0232 (KIAA0232)
- KLHDC10 (kelch domain containing 10)
- MAOA (monoamine oxidase A)
- MAP1A (microtubule associated protein 1A)
- MFAP5 (microfibril associated protein 5)
- MSMB (microseminoprotein beta)
- MYO1B (myosin IB)
- NEDD4L (NEDD4 like E3 ubiquitin protein ligase)
- NEDD9 (neural precursor cell expressed, developmentally down-regulated 9)
- NPTX2 (neuronal pentraxin 2)
- NR2F2 (nuclear receptor subfamily 2 group F member 2)
- PER2 (period circadian regulator 2)
- PLPP3 (phospholipid phosphatase 3)
- RCN3 (reticulocalbin 3)
- RGCC (regulator of cell cycle)
- SATB1 (SATB homeobox 1)
- SEC22B (SEC22 homolog B, vesicle trafficking protein)
- SEC24B (SEC24 homolog B, COPII component)
- SERPINA3 (serpin family A member 3)
- SERPINF1 (serpin family F member 1)
- SLC12A2 (solute carrier family 12 member 2)
- SPOCK1 (SPARC (osteonectin), cwcv and kazal like domains proteoglycan 1)
- TARP (TCR gamma alternate reading frame protein)
- TBC1D9 (TBC1 domain family member 9)
- TIMP3 (TIMP metallopeptidase inhibitor 3)
- TOB1 (transducer of ERBB2, 1)
- TSPYL5 (TSPY like 5)
- UBFD1 (ubiquitin family domain containing 1)
- USP7 (ubiquitin specific peptidase 7)
- ZNF652 (zinc finger protein 652)

Down-regulated or lower (64):
AKR1B10, ALDH3A2, AMIGO2, ANXA1, ASPH, BST2, CCN1, CCNE2, CD24, CD44, CDC20, CDK4, CLTB, CXCL14, DHFR, EGFR, ELOVL1, FABP5, FN1, FOSL1, FXYD5, GALE, GATA6, GBP1, GSTA4,
HOPX, IER3, IFI16, IFITM1, IGFBP6, JUN, KRT6B, LAPTM4B, MCM4, MCM5, MCM6, MMP7, MSN, NEAT1, NPY1R, NRIP1, PCNA, PGGHG, PHLDA1, PLCB3, POLE2, PRKCD, PSPH, RBM34, RBP1,
S100A12, SDC1, SERPINB5, SERPINE2, SFN, SLC75A1, SPP1, TAX1BP3, TM4SF1, TP53I3, TPM1, VCAN, VIM, ZFP36L1
